bromopride-3719
Homo sapiens, Harmonizome dataset CMAP Signatures of Differentially Expressed Genes for Small Molecules

Set type: small molecule perturbation
Association: gene-small molecule associations by differential expression of gene following small molecule perturbation
Measurement: gene expression by microarray

Increased expression (100):
- AGAP2 (ArfGAP with GTPase domain, ankyrin repeat and PH domain 2)
- WNT5B (Wnt family member 5B)
- RABEP1 (rabaptin, RAB GTPase binding effector protein 1)
- CDK5R2 (cyclin dependent kinase 5 regulatory subunit 2)
- GATA4 (GATA binding protein 4)
- GPR19 (G protein-coupled receptor 19)
- SYT11 (synaptotagmin 11)
- INSR (insulin receptor)
- PCNX1 (pecanex 1)
- OPCML (opioid binding protein/cell adhesion molecule like)
- RABEP2 (rabaptin, RAB GTPase binding effector protein 2)
- KALRN (kalirin RhoGEF kinase)
- PTGIS (prostaglandin I2 synthase)
- ATP2B2 (ATPase plasma membrane Ca2+ transporting 2)
- ZFYVE9 (zinc finger FYVE-type containing 9)
- LOXL3 (lysyl oxidase like 3)
- INKA2 (inka box actin regulator 2)
- CYP2B7P (cytochrome P450 family 2 subfamily B member 7, pseudogene)
- CYP2D6 (cytochrome P450 family 2 subfamily D member 6 (gene/pseudogene))
- TMEM176A (transmembrane protein 176A)
- TBX1 (T-box transcription factor 1)
- BBC3 (BCL2 binding component 3)
- TEX14 (testis expressed 14, intercellular bridge forming factor)
- SRSF7 (serine and arginine rich splicing factor 7)
- LAT2 (linker for activation of T cells family member 2)
- GK (glycerol kinase)
- SCN11A (sodium voltage-gated channel alpha subunit 11)
- HIF3A (hypoxia inducible factor 3 subunit alpha)
- PRY (PTPN13 like Y-linked)
- TFCP2L1 (transcription factor CP2 like 1)
- PMFBP1 (polyamine modulated factor 1 binding protein 1)
- UBA7 (ubiquitin like modifier activating enzyme 7)
- MEF2D (myocyte enhancer factor 2D)
- PLXND1 (plexin D1)
- MIP (major intrinsic protein of lens fiber)
- RAB6B (RAB6B, member RAS oncogene family)
- CLCN7 (Cl-/H+ antiporter 7)
- NNAT (neuronatin)
- SDHB (succinate dehydrogenase complex iron sulfur subunit B)
- KIF1C (kinesin family member 1C)
- DOK1 (docking protein 1)
- TK2 (thymidine kinase 2)
- ZNF287 (zinc finger protein 287)
- PTCRA (pre T cell antigen receptor alpha)
- SV2B (synaptic vesicle glycoprotein 2B)
- ANKRD7 (ankyrin repeat domain 7)
- DCAF1 (DDB1 and CUL4 associated factor 1)
- CYLC2 (cylicin 2)
- EPHA5 (EPH receptor A5)
- ZFP36L2 (ZFP36 like 2 zinc finger CCCH-type)
- CERS4 (ceramide synthase 4)
- IHH (Indian hedgehog signaling molecule)
- PGM5 (phosphoglucomutase 5)
- APPBP2 (amyloid beta precursor protein binding protein 2)
- HHAT (hedgehog acyltransferase)
- LTBP4 (latent transforming growth factor beta binding protein 4)
- PCDH11X (protocadherin 11 X-linked)
- NECAB2 (N-terminal EF-hand calcium binding protein 2)
- ADCYAP1 (adenylate cyclase activating polypeptide 1)
- PI4K2A (phosphatidylinositol 4-kinase type 2 alpha)
- ATN1 (atrophin 1)
- AAGAB (alpha and gamma adaptin binding protein)
- MST1L (macrophage stimulating 1 like (pseudogene))
- MMP3 (matrix metallopeptidase 3)
- ESR1 (estrogen receptor 1)
- CD33 (CD33 molecule)
- ARTN (artemin)
- MAN1C1 (mannosidase alpha class 1C member 1)
- MGAT5 (alpha-1,6-mannosylglycoprotein 6-beta-N-acetylglucosaminyltransferase)
- CRKL (CRK like proto-oncogene, adaptor protein)
- OSGIN2 (oxidative stress induced growth inhibitor family member 2)
- LRCH1 (leucine rich repeats and calponin homology domain containing 1)
- BMP8B (bone morphogenetic protein 8b)
- EFR3B (EFR3 homolog B)
- DNAH17 (dynein axonemal heavy chain 17)
- NCOR2 (nuclear receptor corepressor 2)
- NPRL2 (NPR2 like, GATOR1 complex subunit)
- APAF1 (apoptotic peptidase activating factor 1)
- RIMS3 (regulating synaptic membrane exocytosis 3)
- RARG (retinoic acid receptor gamma)
- CREB3L1 (cAMP responsive element binding protein 3 like 1)
- KCNC3 (potassium voltage-gated channel subfamily C member 3)
- TNS1 (tensin 1)
- ACSL5 (acyl-CoA synthetase long chain family member 5)
- RETN (resistin)
- CYP2C8 (cytochrome P450 family 2 subfamily C member 8)
- MUC13 (mucin 13, cell surface associated)
- TADA2A (transcriptional adaptor 2A)
- GPLD1 (glycosylphosphatidylinositol specific phospholipase D1)
- HTR1F (5-hydroxytryptamine receptor 1F)
- CCNP (cyclin P)
- PRKAR1B (protein kinase cAMP-dependent type I regulatory subunit beta)
- BMP10 (bone morphogenetic protein 10)
- PDGFRA (platelet derived growth factor receptor alpha)
- NPPA (natriuretic peptide A)
- MEPE (matrix extracellular phosphoglycoprotein)
- MFAP5 (microfibril associated protein 5)
- DYRK1A (dual specificity tyrosine phosphorylation regulated kinase 1A)
- KAT8 (lysine acetyltransferase 8)
- ZNF334 (zinc finger protein 334)

Decreased expression (97):
AAAS, ADAM15, ADGRB2, AEN, AGPAT4, AHSG, AIPL1, ALPK1, ANKFY1, ARHGAP24, ARHGEF26, BFSP1, BICC1, C1orf21, CBL, CD82, CDON, CFAP45, CLCA1, CLIC3, CNPY4, CNTNAP3B, COBL, CPED1, CPNE7,
CYP39A1, DNAJA4, DNASE2, ELAVL3, GLS2, GTF2H4, H2AJ, H3C2, HDAC7, HLCS, HOXB2, HYI, KIFC3, LOC729164, LRRC61, LSM14B, MAGEH1, MAP2, MAP3K20, MB, MBTPS2, MC1R, MCOLN1, MDFI, MELTF,
METRN, MT1M, MYOZ3, NEAT1, NFKBIL1, NOL10, NPHP1, NPM3, NSMF, NT5M, PACSIN3, PARD6A, PCBP4, PDZK1, PLAC8, PLEKHB1, PLPPR1, PLXNB3, PMCH, PODXL2, PRELID3A, PSMB9, PTK7, RAB3IL1, RANGRF,
RNF125, RNF146, RNF25, RNF43, RPL10L, SAYSD1, SEMA4D, SGTA, SH3GL2, SLC16A10, SLC68A1, SLC9A2, SNPH, STRN, SYNE3, TGFB3, TINF2, TRAC, ZNF268, ZNF415, ZNF516, ZNF76
